# ARHGAP12

Organism: Homo sapiens
Source: CM4AI KOLF21J CRISPRi Gene Perturbation Atlas, Harmonizome

Up-regulated genes (244):
A3GALT2, ABHD1, ACADL, ADAM33, ADH1A, ADH6, AKR1C2, ALPG, ANKRD22, ANKRD6, ARHGAP36, ARHGDIA, ARHGEF15, ARIH1, ASGR2, ATG4A, ATP13A4, B3GNT9, BAIAP3, BEST3, BFSP2, BRICD5, BRINP2, BTNL2, C11orf97,
C19orf67, C1orf146, C2orf72, CARD16, CARD6, CARD9, CCDC183, CCDC187, CD248, CDC20B, CDNF, CEP76, CERCAM, CFAP92, CFI, CHRNG, CIBAR2, CIMAP1D, CIROZ, CIST1, CLEC4C, CLIP4, COLEC11, COQ10A, COX7A2,
CTRL, CXCL13, CXCR4, CYP2A6, DCAF12L1, DCSTAMP, DDN, DLGAP3, EGFL8, EIF2B4, ELMO3, ELOA2, ENO3, EXTL1, FAM177B, FAM186A, FAM78A, FBXO40, FCER1G, FGF9, FKBP2, FMO1, FSCN3, GABRB1, GALR2,
GARIN1A, GBA2, GFPT1, GJB5, GJD2, GK3, GOLGA6C, GPAT3, GPBP1L1, GPKOW, GPR149, GSTM5, HAS1, HCST, HDGFL1, HEATR3, HHIPL2, HIGD1C, HNF4G, HRC, HSD11B1, HSPA1L, HTR1E, IDUA, IL40,
INKA1, IRF4, IRF8, ITGB1, ITIH2, ITPRID1, KISS1, KLF12, KLK6, KLK7, LAX1, LCP2, LEP, LGALS7B, LGR5, LMX1A, LOC124903372, LOC124904542, LONRF3, LRRC38, LTBP2, LY6G6C, MAGED4, MALRD1, MAMLD1,
MBD3L3, MBOAT4, MMRN2, MOBP, MRAP, MSR1, MT1M, MTERF2, MUC1, NFYA, NOX3, NPW, OR14A16, OR2A12, OR2J3, OR4D1, OR52A1, PABPC1L2B, PASD1, PATE4, PCGF1, PDYN, PDZRN4, PENK, PGBD4,
PGF, PISD, PKD1L1, PLA2G15, PLA2G2C, PLAAT4, PLCXD3, PLEK2, PNMA3, PNMA5, POTEF, POTEI, PRB3, PRELP, PRMT9, PTAFR, PTPN20, PTPN7, PTPRQ, PURB, QRFP, RAB28, RAB36, RAB3C, RBAK,
RBM24, RBPJL, RDH13, RECQL5, REN, RGS11, RHCE, RNASE6, RNASE7, RSPO1, RUNX3, RUSF1, S100B, SAMD15, SCNN1D, SELL, SERTM1, SIGLEC10, SKOR2, SLC22A7, SLC5A8, SMIM17, SNED1, SORCS2, SOS2,
SOWAHB, SOX30, SPATA9, SPINK9, STK40, STMND1, SULT2A1, SUMO3, SV2B, SYNPR, TEX12, TEX48, TGM6, THBD, TIAL1, TIGD2, TLDC2, TM4SF19, TMEM229A, TMEM81, TMSB15B, TNFRSF18, TNFRSF25, TOE1, TPH1,
TSHZ1, TSSK4, TTC22, UBE2E1, UFSP1, UGT2A1, UPK1B, USH1G, VILL, WEE2, WWOX, XKRX, YJU2B, ZNF124, ZNF221, ZNF296, ZNF510, ZNF607, ZNF705G
